# NEMF

Organism: Homo sapiens
Source: Harmonizome dataset CM4AI KOLF21J CRISPRi Gene Perturbation Atlas
Set type: gene perturbation
Association: gene-gene perturbation associations by differential expression of gene A following perturbation of gene B
Measurement: gene expression by RNA-seq

nuclear export mediator factor.  (NCBI Entrez Gene Database, 9147)

Increased expression (293):
TUBA8, C1orf146, FAM110D, AOC1, SLC22A7, NECTIN4, IFI35, IER3, SMIM22, BBS5, HMGCS2, CPZ, HPX, SGK2, PLPP4, CYP26A1, AMIGO2, SLC67A1, NPIPA8, SLC13A5, CPB2, CLRN1, RAB36, CFAP141, HMX2,
PCDHB4, EBF4, RASSF10, RIMBP2, MILR1, PRELP, DNASE1L3, NXPH4, NXPH3, TNFRSF6B, SLC26A9, MS4A4A, SLC26A3, SERPINA11, SLC46A2, CD19, OR52A5, ANKRD22, PLIN1, ZC3H12D, SCG2, IL5RA, C11orf86, HEXA, SLC39A4,
C1orf141, RGPD4, PSCA, CRIP1, SOWAHB, OC90, LGI1, SHE, WNT8B, FBXO4, SSTR5, SLC30A2, MRPL50, UCP3, MTTP, KCNJ8, KCNJ1, SLC22A13, SCNN1G, CSMD3, CEP295NL, LILRB3, ASB12, NFAM1, CSTL1,
OR9H1, IRAG2, C9orf78, FKBP6, VN1R5, ZG16, ACER1, SPEM1, TCERG1L, ASB11, FIMP1, APOBEC3H, MYL10, HTR3C, LOC122539214, DEPP1, DNAI7, CIMIP4, TNS1-AS1, H4C15, H4C14, SMIM31, POU2AF2, SEPTIN12, H2BC11,
SPDYE9, DUSP29, MPIG6B, CABCOCO1, GPRASP3, MSGN1, CNTN6, MOV10L1, TNFRSF17, ITK, TFPI, PCDHA8, PCDHA7, ZNF98, SLC22A14, TAS2R5, PDILT, LAPTM5, CD5, LURAP1L, SLC6A1, AMBP, AKR1D1, CD48, OOSP1,
BARX1, MS4A13, CCR7, SPDYE16, PIWIL3, SLC12A3, RASAL3, PRR18, BHLHA9, IL5, IDO2, CD79A, SLC6A2, PYHIN1, DGCR6, KLF1, OR1M1, GOLGA6B, NKX1-2, OAZ3, NPFFR1, HTR1E, CD248, PCDHGA4, ISL2,
NUTM1, HCRT, HP, APOD, LRCOL1, GAB4, ZNF2, MR1, HAMP, TTLL11, NLRC4, CDC20B, CST1, PCDH12, GRIN3B, ANKS4B, GPR150, GPR146, KCNA2, ESPNL, MEIS2, CNR2, TEX29, GJC2, GALNTL5,
CFP, NLRP14, ERVV-2, MOG, P2RX2, OCM, NT5DC4, MORN5, PRH2, PNLIP, GPR62, INCA1, SLC6A20, ATP10B, SH2D1A, BCL2A1, CD8B, TAS2R10, SPACA5, IL18R1, ASAH2, IL23R, IL10RA, EIF3L, CYP17A1,
PSD2, GALNT9, CD34, ZC3H11B, MS4A12, GALNT5, NAT16, PXT1, GAD2, TBPL2, ADH6, LGALS4, SPRN, ANKRD62, ASGR2, LPAR5, C5AR2, ATP1A4, OR4D9, ABCA10, TMEM237, F3, ATP2A1, CCDC194, UQCRHL,
ATP11C, ZNF782, RAB30, KLF3, NUDT16L1, SLC9A6, LDLRAD2, INTS2, DPYSL3, PROM1, TP53TG5, TSLIG3B, USP35, ZCCHC18, LOC124903233, NMD3, NUP50, B9D2, NDUFB5, TRPC1, NPIPB2, DONSON, ETV7, DEFB131B, FZR1,
ZSCAN29, DNAJB5, ANGPT2, ZNF623, PCNA, CSNK1G1, MAPK1IP1L, C10orf105, APBB3, MRTO4, INSIG1, METTL8, DAB2IP, ABHD12B, CDK11B, TCF19, SLC7A2, SNRPA1, GMCL1, MANF, KCNN3, ZFHX2, ACO2, PROB1, HMG20B,
RFC2, FBXW11, CSMD2, GPC5, MIGA1, SENP6, TRIP11, RAB22A, EXOSC10, TRO, PTCH2, WASF1, GABRE, GJD3, AMMECR1, PABPC1, RBM17, STAC

Decreased expression (152):
ZNF865, RPH3A, ALOX12B, H4C4, ALX3, RAB9A, GPR82, PHLDB2, SERPINE1, SERTM1, CEP152, ADAM21, CLEC6A, TGM2, SAP25, REEP4, LEKR1, AK8, NEMF, MRO, C19orf47, CELF6, NIPSNAP3B, MUC1, LYST,
GJA4, FAM86B2, SPDYE5, SFXN3, SLC4A10, TRIM73, SLC5A11, TRPV2, PRB3, FCGR2A, COL6A3, MOGAT3, ABCC11, SLC4A7, ZNF605, RSPH10B, MUC16, CDC42EP5, LOXHD1, GLRA3, KLK14, RELN, NFIX, UBXN10, NOCT,
KLF4, TEX46, TMEM132D, DCAF12L1, CLDN11, F11, FAM120C, DYDC1, ERICH6, SPECC1L, CC2D2B, CLEC2L, RRP1B, STAG2, IFT52, PASK, LIN7A, POFUT1, BTF3L4, MYOZ1, CAPN3, PSPC1, EFNB1, MYLK4, RAC1,
PORCN, FXYD7, RAB21, HLA-DPB1, CCDC68, NRIP3, TAOK3, ZNF347, RNF121, NOL11, LOC107985101, CFAP77, CA10, KPNA3, MTHFR, ZC4H2, C19orf53, MGST3, KDM6B, PMEL, MPZL3, GPAT4, USF2, TCEAL3, PIGO,
RCOR1, HERC4, CALM2, VEZT, ITGAE, ADAMTS14, ISG15, POLR3D, SPATA2L, SPATA20, OAF, CBARP, PTGR3, ERICH5, CYTIP, ARPC5, PPARA, CCT3, RPSA2, DAXX, MTPN, NDC80, PLLP, CAMK1D, AFP,
MIMS2, VAMP5, CRY1, SLC35F2, LZTS2, MTG2, NFASC, ATP6V1D, ITPR1, SLC5A6, DIS3, CTXN1, TRAK1, HOMEZ, GPC3, NSUN5, PPIL6, MAP3K3, HRH3, ATP5F1E, CDCA4, TRIM32, SYT9, MCCC2, ADAMTSL1,
DYNC2H1, SLC15A1
